Brimonidine_NCI-H2347
Homo sapiens, Harmonizome dataset Tahoe Therapeutics Tahoe 100M Perturbation Atlas

Brimonidine perturbation in NCI-H2347 cell line (Tahoe Therapeutics)

Set type: drug perturbation
Association: gene-drug perturbation associations by differential expression of gene following drug perturbation
Measurement: gene expression by RNA-seq

Increased expression (100):
FN1, ERO1A, ITGA2, ASPH, NPEPPS, ERRFI1, ATP1B1, NAMPT, NDRG1, YWHAZ, LMO7, PLOD2, GPRC5A, FNDC3B, HIF1A, LAMC2, LAMB3, ARRDC3, TMEM165, FAM13A, ITCH, DSCAM, DCBLD2, SMURF1, RHOA,
NFKBIZ, CD2AP, MYO6, ELL2, TXNIP, FTH1, LDHA, KMT2E, FAM3C, CTSB, CAPN2, P4HA1, TMEM263, MARCHF6, CDCP1, PGK1, VEZT, CCNL1, ELF3, MAL2, TOP1, RAB6A, MBOAT2, HSPA5, TPM4,
COPA, PTPN12, IGFBP3, PJA2, S100A6, SLC38A1, RBPJ, RNF19A, CDC50A, IL6ST, ACTG1, NR3C1, SERPINB1, HNRNPU, KDM6A, ESYT2, UBC, CTNNA1, SREK1, RAB1A, YTHDC1, RTN4, MBNL1, BZW1, RBM39,
ATP2B4, ANXA1, RNF145, HLA-A, ANXA2, PTBP3, TENT2, ARID4B, CD46, IQGAP1, PARD3, SCD, GOLGA4, TES, NRIP1, NEK7, CSDE1, SOX4, ITGB1, BNIP3L, CD47, PELI1, PDIA3, STRN3, GPCPD1

Decreased expression (100):
FTL, HSP90AA1, TMSB10, RPL35A, ZSWIM6, HMGA1, SAMD4A, RPS19, RPS8, LPP, RNF213, RACK1, PARP14, RPL32, RPL23, RPS6, PTMA, RPL8, PGBD5, PDLIM5, HSP90AB1, RPL19, NAV2, MT2A, ISG15,
ABTB2, ARHGAP20, RPL28, INTS6, RPS3, RPL9, RPS29, YBX1, EEF1D, RPS23, RPL36, IFITM3, GRB10, RPL34, S100A10, NUFIP2, ENO1, GPX4, G0S2, RPL11, RPS5, RIGI, RPS10, DDX60L, FHIT,
CALM1, FNIP1, RPLP1, RPL35, MX2, RPL27, CTBP2, EEF1G, RPS27, PHLDA2, STAT1, RAD51B, PTPRJ, RPS13, EGR1, RPLP2, HDLBP, S100A9, RPS14, PPP1R13B, IFI27, RPL5, LMNA, SP100, RPL31,
FOSB, AGO2, GOLGB1, COL8A1, RPS21, DYNC1H1, MCL1, LGALS3, TBCA, FLNA, NABP1, MAP3K13, HMGB1, IFI44L, SIPA1L1, ATP5F1E, ETV6, RPL18, ANKHD1, OAS3, TPST1, TIMP2, NPC2, WARS1, RPL12
